Organism: Homo sapiens
Source: Harmonizome dataset Tahoe Therapeutics Tahoe 100M Perturbation Atlas
Set type: drug perturbation
Association: gene-drug perturbation associations by differential expression of gene following drug perturbation
Measurement: gene expression by RNA-seq

Increased expression (100):
- EGR1 (early growth response 1)
- PDE4D (phosphodiesterase 4D)
- MT2A (metallothionein 2A)
- HSP90B1 (heat shock protein 90 beta family member 1)
- GRAMD1B (GRAM domain containing 1B)
- INTS6 (integrator complex subunit 6)
- EGFR (epidermal growth factor receptor)
- GPRC5A (G protein-coupled receptor class C group 5 member A)
- TBC1D22A (TBC1 domain family member 22A)
- IRS2 (insulin receptor substrate 2)
- LMO7 (LIM domain 7)
- S100P (S100 calcium binding protein P)
- DNAJC3 (DnaJ heat shock protein family (Hsp40) member C3)
- SIPA1L1 (signal induced proliferation associated 1 like 1)
- LRP12 (LDL receptor related protein 12)
- NSUN6 (NOP2/Sun RNA methyltransferase 6)
- CEMIP (cell migration inducing hyaluronidase 1)
- ABL2 (ABL proto-oncogene 2, non-receptor tyrosine kinase)
- PHLDB2 (pleckstrin homology like domain family B member 2)
- ELL2 (elongation factor for RNA polymerase II 2)
- FUS (FUS DNA/RNA binding protein)
- TBC1D8 (TBC1 domain family member 8)
- MCL1 (MCL1 apoptosis regulator, BCL2 family member)
- CAV1 (caveolin 1)
- HOMER1 (homer scaffold protein 1)
- RPS3 (ribosomal protein S3)
- LGALS12 (galectin 12)
- AREG (amphiregulin)
- ANKRD11 (ankyrin repeat domain 11)
- BCAR3 (BCAR3 adaptor protein, NSP family member)
- DNER (delta/notch like EGF repeat containing)
- ATF6 (activating transcription factor 6)
- PABPC1 (poly(A) binding protein cytoplasmic 1)
- HIVEP2 (HIVEP zinc finger 2)
- SRRM2 (serine/arginine repetitive matrix 2)
- HSP90AA1 (heat shock protein 90 alpha family class A member 1)
- RPS17 (ribosomal protein S17)
- RPL37A (ribosomal protein L37a)
- KMT2D (lysine methyltransferase 2D)
- MYH9 (myosin heavy chain 9)
- AP1S3 (adaptor related protein complex 1 subunit sigma 3)
- HDAC4 (histone deacetylase 4)
- TRAPPC9 (trafficking protein particle complex subunit 9)
- RNF213 (ring finger protein 213)
- DSPP (dentin sialophosphoprotein)
- NCOA3 (nuclear receptor coactivator 3)
- BRD2 (bromodomain containing 2)
- MACF1 (microtubule actin crosslinking factor 1)
- RPLP0 (ribosomal protein lateral stalk subunit P0)
- NEDD4L (NEDD4 like E3 ubiquitin protein ligase)
- NR4A3 (nuclear receptor subfamily 4 group A member 3)
- RPS12 (ribosomal protein S12)
- FNDC3A (fibronectin type III domain containing 3A)
- ATP2A2 (ATPase sarcoplasmic/endoplasmic reticulum Ca2+ transporting 2)
- B2M (beta-2-microglobulin)
- NR3C1 (nuclear receptor subfamily 3 group C member 1)
- WWOX (WW domain containing oxidoreductase)
- SRSF5 (serine and arginine rich splicing factor 5)
- PPP6R3 (protein phosphatase 6 regulatory subunit 3)
- DSCAM (DS cell adhesion molecule)
- CST3 (cystatin C)
- CTBP2 (C-terminal binding protein 2)
- PM20D1 (peptidase M20 domain containing 1)
- SLC26A2 (solute carrier family 26 member 2)
- HNRNPA1 (heterogeneous nuclear ribonucleoprotein A1)
- HYOU1 (hypoxia up-regulated 1)
- SHANK2 (SH3 and multiple ankyrin repeat domains 2)
- CXCL8 (C-X-C motif chemokine ligand 8)
- FGD4 (FYVE, RhoGEF and PH domain containing 4)
- SEMA3C (semaphorin 3C)
- AGO2 (argonaute RISC catalytic component 2)
- VEGFA (vascular endothelial growth factor A)
- HSPA8 (heat shock protein family A (Hsp70) member 8)
- MCTP1 (multiple C2 and transmembrane domain containing 1)
- MT1X (metallothionein 1X)
- EXT1 (exostosin glycosyltransferase 1)
- SEL1L (SEL1L adaptor subunit of SYVN1 ubiquitin ligase)
- NR4A1 (nuclear receptor subfamily 4 group A member 1)
- HERPUD1 (homocysteine inducible ER protein with ubiquitin like domain 1)
- DOCK5 (dedicator of cytokinesis 5)
- VPS72 (vacuolar protein sorting 72 homolog)
- PTPRN2 (protein tyrosine phosphatase receptor type N2)
- MGST1 (microsomal glutathione S-transferase 1)
- MAP4K4 (mitogen-activated protein kinase kinase kinase kinase 4)
- ZNF185 (zinc finger protein 185 with LIM domain)
- BMP6 (bone morphogenetic protein 6)
- ARIH1 (ariadne RBR E3 ubiquitin protein ligase 1)
- AKAP13 (A-kinase anchoring protein 13)
- RABGEF1 (RAB guanine nucleotide exchange factor 1)
- NTSR1 (neurotensin receptor 1)
- RBFOX2 (RNA binding fox-1 homolog 2)
- WDR1 (WD repeat domain 1)
- SAMD4A (sterile alpha motif domain containing 4A)
- GALK2 (galactokinase 2)
- RUNX1 (RUNX family transcription factor 1)
- HNRNPH1 (heterogeneous nuclear ribonucleoprotein H1)
- RAB7A (RAB7A, member RAS oncogene family)
- HMGA2 (high mobility group AT-hook 2)
- SVIL (supervillin)
- TRIP12 (thyroid hormone receptor interactor 12)

Decreased expression (100):
ERO1A, ASPH, PTPRM, CES1, PHLDA1, CEACAM6, H1-0, HSPA5, FTH1, BRWD1, TXNRD1, THSD4, SEMA4B, OSMR, IGFBP3, IGFBP5, GPC6, LRP1B, TPD52, ENO1, CDCP1, RICTOR, GSK3B, AHNAK, MKI67,
TMEM165, NGLY1, PGK1, CYP24A1, PTPN12, FAM13A, PTGS2, PATJ, NAMPT, RASA2, SOD2, ACTG1, ATP1B1, BRWD3, ZMYND8, RBPJ, CD163L1, SMG1, TAS2R14, NF1, JMJD1C, YWHAZ, RIN2, KMT2A, HERC4,
BIRC6, ANO6, KMT2E, SPAG9, ITGB1, BZW1, RAB27B, HDLBP, AKR1C1, FHIP1A, TLK1, ZC3H11A, ARRDC3, FER, MAP3K5, PPP2R2A, NDRG1, SBF2, PDLIM5, LAMC2, CAPZA2, LDHA, PDE8A, PARD3, ARID2,
UVRAG, PACS1, CAMK2D, F11R, SLC7A11, MARK3, ARCN1, CAPN2, RPL4, MAP3K20, HMGA1, MBOAT2, KDM2A, ARHGEF12, HNRNPU, BTG1, WASF2, FUT8, KTN1, CEACAM5, CD55, MGAT4C, SPIRE1, ZMYM2, DSG2

Set: Triamcinolone_NCI-H1573
Triamcinolone perturbation in NCI-H1573 cell line (Tahoe Therapeutics)
